Gene set: NEK4
Species: Homo sapiens
Database: Harmonizome dataset LINCS L1000 CMAP CRISPR Knockout Consensus Signatures
Description: NIMA-related kinase 4.  (NCBI Entrez Gene Database, 6787)
Link: https://ncbi.nlm.nih.gov/gene/6787
Set type: gene perturbation
Association: gene-gene associations by differential expression of gene A following perturbation of gene B
Measurement: gene expression by L1000 assay

Increased expression (249):
GNAS, RPS4Y1, GRIA2, SELENOP, EIF5A, SCD5, LMO3, A2M, AKR1C2, POLR2D, TGM2, SERPINF1, HLA-DQA1, RNASE1, KRT19, UCHL1, C3, RNASE6, OXA1L, GPX1, LPAR6, HOXB2, PCP4, EGFL6, YWHAH,
NNMT, F3, SNAP25, AKR1C1, KDM5D, AKR1C3, SLC5A6, CTSB, PLOD2, FGG, PLA2G2A, IFITM1, ITGAE, COX7A2, PTGIS, TIMM17A, FN1, DEPP1, SOX11, PLEKHB1, FOXG1, SV2B, ASPN, ASGR2, PDE4A,
VSIG4, RTN1, PHYH, SFTPC, ADH1B, MDK, IFI44L, ATP5MG, CES1, REXO2, TMEM158, RGCC, RARRES2, MS4A6A, FKBP1B, TSPO, SH3BP4, DHDDS, SCD, APLP2, CD163, ADIPOQ, SCGB1A1, CFI, TGFBI,
ELOVL5, TMEM126B, SFTPB, AKAP7, MRPL19, TIMM8B, SFTPA2, GLUL, IGFBP6, DUSP3, HEY1, LY86, NRGN, ALDH7A1, GIMAP6, ANOS1, CDK2AP1, ATP5F1C, COXFA4, HEBP2, CYP4B1, PLCB1, LY96, AP3S1, MMD,
POSTN, IFIT1, MS4A4A, HNMT, MUC16, DDR2, MARCHF2, SCRG1, SPRY1, MELK, EFR3A, PGC, GUCY1A1, RAC1, FGA, OAS1, ALAS2, ARPP19, PRKAR2B, CTSK, ACKR3, MSX1, VSNL1, FASN, IFI6,
NME4, OAS2, TRAF5, CHKB, KIF1A, MSLN, CLDN3, CUEDC1, BPIFA1, CDH18, SPATS2L, EIF1AY, ROCK2, SIX1, ZNF451, UXT, SMYD2, RSAD2, S100A10, TSPAN13, SERPINI1, HLA-A, F13A1, RAB6A, CYP27A1,
PLIN1, MAOA, SCNN1A, UXS1, SFTPD, SMAGP, CD99, SLC25A3, SC5D, CD36, TRIB2, ICA1, C1QA, RAB15, TIMP3, HSPB7, CIDEC, DHRS3, HSPA14, OLA1, TUBB2A, COL11A1, ARSL, PPP2R1B, PPP1R1A,
NDUFV2, ZNF264, MBOAT7, LAMP3, LGR5, IFITM3, LRIG1, CHRDL1, ADORA2B, TNS3, ANG, SPARC, TMEM140, IDO1, SEC11A, TMEM70, SIRT3, TMEM176A, FBXO2, GNG10, EMP1, ATP6V0E2, AGAP1, SLC35G2, CD52,
COPS7A, SPOCK1, HOXB5, CNIH1, HPGDS, USP18, C1QB, C11orf71, SLC12A7, FMO3, BTBD3, SNX7, TNMD, AQP4, CD93, IGF1, UGGT1, MAP4K4, POLR2L, FIG4, CELSR1, OPHN1, GYG2, GLO1, S100B,
TXNRD3, ACOT13, PODXL, EPHX1, METTL5, PTK2, ARHGEF12, CD9, ESRP1, FOXA2, MGP, COX7A2L, ENOPH1, CCDC86, AGPAT2, PSMB5, LYPLA1, LMNA, CDC20, GARS1, XYLT1, PSMA6, SLC17A6, ATP5F1E

Decreased expression (249):
PI3, SLC1A1, CXCL1, KRT14, S100P, S100A7, SFRP1, XIC, ELANE, VNN1, DUSP5, PDZK1IP1, CXCL6, SERPINB2, TSPAN8, WNT5A, LCN2, RNPS1, S100A12, CTSG, ALDOB, CA2, AZU1, AQP3, MGAM,
SPRR2B, SLPI, CXCL5, SGK1, PRTN3, CRISP3, GRN, GUCY2C, PDCD4, ARG1, SERPINB7, C7, CXCL8, LTF, GATA6, SCGB2A2, PRG2, NPTX2, DHRS2, SERPINB4, CLEC11A, SLC3A1, MMP9, CRCT1, BASP1,
S100A9, GATM, SCGB1D2, CITED2, TMEM45A, MT1G, DMTF1, WT1, LYST, RETN, MT1F, ATP1A1, NOTCH2NLA, HEPH, DNAJA3, MTA1, CLCA2, DSG1, DEFB1, LUC7L3, KLK8, KRT16, CLC, PIK3CD, GOLGA8A,
ERBB2, QPCT, RHCG, DEFA4, BBOX1, NAV3, BIRC3, MS4A3, IL36G, MT1H, ZEB2, KLK10, DZIP1, PAWR, PSPH, BCL2A1, KLK7, AKR1B1, IL15, CALML5, MNDA, CLDN1, CST7, LY75, MT1HL1,
EGR3, MATN2, FOXL2, CXCL12, STK10, CCL20, MARCKS, ATG2A, COLEC11, SLAMF7, TCN1, SLC43A3, LAMA2, CTBP2, HOXC6, LGALS3, CDA, KLK6, HSPA4L, SVIL, SERPINB3, USP22, GSTM3, TGM1, C1orf115,
HMGCS1, EGR1, CLPX, CCP110, MPO, DSC2, PILRB, CXCL2, PAPSS2, PLAT, ARL14, POF1B, GNG12, PIBF1, SLC39A14, PPL, DSG3, CSTA, TCF21, TFAP2C, SDC4, TUBA4A, KLHL21, SNAI2, LRCH4,
MMP3, WSB1, GALNT10, HSPA2, CRISPLD2, APOBEC3A, XBP1, ARHGEF18, RNASE2, GRWD1, TFF3, SPAG9, LGALS4, ARNT2, DENND4A, FOSB, ADO, CCR7, CCL19, TFF1, TOB1, ATXN1, NEAT1, SHCBP1, TBX3,
TARP, FCGBP, CCL5, RORA, CDKN2A, KCNJ15, PTCH1, DMD, SPRR1A, LY6D, SOCS1, ADGRG1, ABCC4, MRC2, IL7R, NDRG1, HAL, PDE1A, MT2A, GRAMD1B, UBR7, KCTD3, PTGER4, BMP2, SLC5A1,
FAM13B, RFX5, DMXL2, SLC75A1, PCSK5, PDK4, GLTP, DLX2, SLC16A6, SERPINA5, ZNF267, TNFAIP2, GRAMD1C, TRMT13, ZC3H12A, TM4SF20, ADAMTS5, NUSAP1, SMARCA2, STAG2, PRSS3, PTPN13, SGCE, PDZD8, ARHGAP29,
MT1M, IVL, MAGEA1, FHOD3, CEACAM8, CYP3A5, PDE4B, SLC39A6, MICB, HAUS6, SCUBE2, ETFB, RBL1, PCGF2, ALDH3B2, SI, PREPL, DEFB4A, TCFL5, OLFM4, DIAPH2, KRT15, TAX1BP1, GCH1
